# EGFR CPC017 NPC 24H:BRD-K60184833-001-03-1:10

Organism: Homo sapiens
Source: KEA3, L1000FWD kinase drug targets library
Content: genes that change under drugs that target the kinase (L1000)

Genes (407):
HSPA6, CIAPIN1, SERPINE1, LGALS8, SLC15A2, WASHC4, PLXNA2, PSPH, A2M, DEFB1, TFPI2, PUDP, GFAP, MECOM, IGKC, VTCN1, GPM6B, FABP5, PRKCB, SERPINA3, DDX3Y, HSPA8, FGF1, PSMD5, ITGAE,
CAPN3, CDC42EP3, P2RX5, RPS27L, PTPN13, CBFB, SCG5, CAPRIN2, PCSK1N, PODXL, ARMCX2, INHBA, APOD, PUF60, ZNF185, F13A1, NYNRIN, IL1RN, TNFAIP8, CAPN1, PNMA8A, KLRK1, F3, MARCKS, SRSF7,
IRS1, FLRT2, ZNF165, ADI1, CCL5, DUSP2, ACAT2, ANXA4, BCAP31, ALDH2, EPAS1, BASP1, CCN2, TOB1, OXR1, NIT1, SPINT1, IFI27, NIPBL, BICC1, SPINK2, PDIA5, KDM6A, ANXA6, PEG3,
LYZ, PTN, PAPOLA, SLC16A1, HBEGF, PGAM1, AKAP7, SORL1, PHYH, TFPI, MMP11, BNIP3L, LAP3, GOLGA8B, RBPMS, SRPX2, SPARCL1, STS, CCND2, ERG, PROM1, S100A2, QPCT, TCF4, REG3A,
IGKV4-1, NEAT1, PER3, SEC63, SCP2, DNM1, GSE1, GCLC, ENPP1, MAP3K5, LTF, FBLN5, CLDN18, CYP1B1, CISD1, CH25H, SFTPC, NDRG4, KLF4, PDZD2, ACSL1, SOX9, FOXO1, IER5, HLA-DQA1,
EGR1, OGDH, SERPINF1, SMARCD3, CSNK1E, ZNF395, MREG, UCP2, NCK2, RAPGEF5, SSPN, ENG, RAB6A, NFE2L3, TMEM255A, ABLIM1, TAGLN, SLC2A10, EGFL6, DNAJC12, ZIC1, C1QB, CD200, PLPP3, VDAC1,
CLEC11A, ADGRG6, PTTG1IP, AK1, EIF5, PTGDS, NFKBIE, PPP3CA, DYRK2, TSPAN4, NFKB2, GLO1, SFTPB, TRD, IGHM, DDX17, MAOB, DIAPH2, OLFM1, QKI, CDK14, PTX3, TAX1BP1, LDOC1, CDC20,
UCK2, PTK2B, ADCY1, UQCRH, AKAP12, DCK, ZNF277, LY6E, TGFB1, KCNJ16, GNLY, DIMT1, H2BC8, ITM2A, KCTD5, INSIG2, TUSC3, SLC43A3, NR4A2, SYT1, SCG2, LHX2, SCRN1, GABBR2, HNMT,
CCL8, SERPINE2, CD48, FLRT3, EFNB2, PNMA2, PHB1, HSPD1, SLC7A11, LPAR6, TMEM106B, GPR137B, KRT5, TM4SF1, SCGB1A1, SOX10, SLC2A3, CXCL12, PKM, GPD1L, CEACAM6, CPM, MN1, EPS8, PGC,
MDK, NR2F2, CTNNA1, EIF1AX, ANK3, SLC3A1, NRP1, CDH1, IGKV1-5, SNCA, STC1, PDE8A, CHRDL1, CCNC, FN1, EXT1, KRT19, PMP22, FASTKD5, NFATC4, SEC61G, NANOG, NOTCH2NLA, SCGB2A2, TSPAN8,
RAC2, RPN2, GRIA2, QDPR, SFRP1, CES1, RPS4Y1, PPP2R1B, PHLDA1, CX3CR1, CD93, DERL1, SLC2A5, TCEA2, GOLGA8A, MEIS2, RAB2A, GAPDH, WNT5A, LRIG1, ARPP19, CD69, SAT1, KDM5D, ACKR3,
SPTAN1, PPBP, CSRP2, AZGP1, SPON1, TRIOBP, CNIH4, KCNN4, CHEK1, PIP4K2A, TNFAIP6, DNAJB1, NT5DC2, SMPDL3A, GADD45B, FLNA, PRUNE1, AEBP1, FXYD2, MUC5B, TCL1A, CITED2, KLK11, ISG20, IGFBP4,
LRRN3, FABP7, DUSP5, FLNB, CD8A, ERGIC2, TAX1BP3, BEX3, BEX1, TBC1D31, CALB1, ANXA1, SYNM, NAP1L3, BCL2L1, ST14, TAF7, PAIP1, CRISP3, PDGFD, GCC2, RHOBTB1, EDNRB, SLA, SLC6A8,
TARBP1, CADM1, NCF4, CXCL10, REG1A, CFD, NTRK2, MBP, NPTXR, DDIT4, PTPN22, NIBAN1, FNBP1, CST4, HSD17B2, TPM2, KLHL9, CTSL, CNTNAP2, KRT6A, MT1X, CALR, ARHGEF40, SRGN, VCAM1,
ODC1, EIF1AY, MFAP5, REG1B, HLF, KLK10, ERLIN2, FGF13, NFU1, BNIP3, RBP1, FGFR1, CKS2, PRF1, HMGCS1, ZYX, PBX1, ITGA4, PON3, TNC, TNFRSF21, RPS6KA2, PALMD, AK4, CCK,
CLEC2B, CALM1, LAMP2, IL7R, S100A11, XIST, CRY1, APPBP2, PTGS1, ALDH3A1, FGFR3, SMTN, S100A10, MYB, RRS1, PIR, SMC1A, FHL1, PAX5, FAM107A, MBTPS1, SKIC8, SULT1C2, PGRMC2, PCDH9,
FKBP11, PIK3C2B, MTCL1, NPY, GRSF1, RTN1, FKBP5
